Organism: Mus musculus (genes given as human orthologs)
Source: Harmonizome dataset RummaGEO Gene Perturbation Signatures
Set type: gene perturbation
Association: gene-gene perturbation associations by differential expression of genes across RNA-seq samples from NCBI GEO
Measurement: gene expression by RNA-seq

Increased expression (21):
A3GALT2, CHRNA1, CYP19A1, DBF4, DNAJC10, FAM81A, FBXO43, LY6E, MAP3K6, MEST, NWD1, PIF1, PLPP2, PTPRZ1, SH3BGRL, SLC2A12, SLTM, SMARCA1, SPINDOC, TMEM267, TNFSF9

Decreased expression (49):
AASS ABCD4 ACOD1 ACSF3 ADRB3 AKR1B1 ALAS2 AOX1 ARHGEF33 B4GALNT1 BTBD18 C11orf24 C9orf43 CPSF4L DNAI1 DYNLRB1 ENHO EPHX1 EQTN EXD2 FNDC11 FOXA2 GALNT4 GATD3 GFM1
HGD HOXD4 KHDRBS3 KLF10 LGALS8 LONP1 LONRF2 LSM4 NICOL1 PDCD6 PMPCB PSMD8 RAB4A RPS14 RPTOR SCRN2 SIL1 SLC26A1 SMIM10L2A SUOX TRIM9 TSLIG3B VPS36 ZNF385C

Gene list: GSE149075_1_v_0_foxa2_mouse
rna seq wt gw3965 liver age 8 12 weeks vs rna seq foxa2 ko gw3965 liver age 8 12 weeks (RummaGEO, )
Study: GSE149075
Link: https://rummageo.com/term-search?q=GSE149075
